Set: MSMO1
Species: Homo sapiens
Database: Enrichr library LINCS L1000 CRISPR KO Consensus Sigs
Set type: genes differentially expressed after knockdown, knockout, mutation or overexpression of the named gene
Resource: https://maayanlab.cloud/sigcom-lincs/#/Download

Up-regulated or higher (246):
ABAT, ABHD4, ACAT1, ACKR3, ACTN1, ADIRF, AEBP1, AFF1, AKAP11, AMMECR1, ANGPTL2, ANKLE2, ANXA3, APOA1, APOLD1, AREG, ARMCX3, ASAP2, ASS1, ATP6V1B1, ATP6V1C1, AZU1, BAX, BGN, BLNK,
BRD4, C1R, C1S, CA2, CALD1, CCDC47, CCN2, CD55, CD93, CDH11, CDH5, CDK5RAP3, CDKN1B, CFB, CHD9, CHPT1, CHST15, CIAPIN1, CILP, CLDN3, CLIC5, COBLL1, COL10A1, COL11A1, COL14A1,
COL15A1, COL18A1, COL4A2, COL6A1, COMP, CPE, CPT1A, CREB3L2, CRIP2, CRISP3, CRISPLD2, CRK, CSGALNACT1, CSRP2, CUX1, CX3CL1, CXCL1, CYP4F3, DACT1, DDX3X, DEFA4, DEFB1, DLD, DNAJC6, DTL,
DUOX2, EGR1, EIF5B, EPCAM, EPS8L1, ESF1, ETFB, FABP4, FBXO21, FNDC3A, FOXO1, G0S2, GAB2, GABRE, GALNT12, GALNT6, GAS6, GEM, GNAQ, GNE, GNPTAB, GOLGA8A, GOLM1, GPC3, GPX3,
GSN, GSTK1, HEPH, HERC2, HK2, HMGCS2, HNRNPA1, HSP90B1, HSPA1A, HSPH1, HTATIP2, HYAL1, IGF1R, IGFBP5, IL13RA2, IL6, INHBA, INSR, ISLR, ISYNA1, ITGA6, IVNS1ABP, JCHAIN, KAZN, KIF14,
KLF7, KLK10, KLK6, KRT18, KRT7, LAMB1, LEF1, LEPROT, LRPPRC, LRRFIP1, LTBP2, MAN1A1, MAP3K5, MAP7, MCAM, MELK, MFAP5, MFGE8, MMP3, MPO, MSLN, MTUS1, MX1, MYB, MYO1D,
MYO5C, NAV2, NCOA2, NFIB, NID1, NR2F2, OLFM4, ORM1, PAK1, PALLD, PAX5, PBK, PCDH9, PCK1, PCNA, PDE2A, PDE8A, PEBP1, PEG10, PI3, PIP5K1B, PLVAP, PNMA8A, PROM1, PTBP3,
PUM1, PUS7, RAB7A, RAPGEF5, RASA4, RB1, RBP4, RCAN1, RCBTB1, RCBTB2, RGCC, RGS5, RHOB, RNF38, RRM2, RUNX1, RYBP, S100A12, SARAF, SERINC5, SERPINA1, SERPINA5, SERPING1, SFRP1, SFRP4,
SH3YL1, SIK3, SLC25A13, SLC39A14, SLC7A6, SLCO4A1, SLPI, SLTM, SMARCC2, SMC1A, SOBP, SORD, SORL1, SOX9, SPARC, SPARCL1, STAM, SYCP2, SYNPO, TCN1, TFAP2C, TFF1, THBS2, TIAM1, TIMP3,
TMEM176B, TMT1A, TMX4, TPD52L1, TPP1, TRIM2, TSC2, TYMS, UBAP2, UBR7, VPS28, VTN, VWF, YAP1, ZBED2, ZBTB35, ZCCHC14, ZFP36L2, ZHX2, ZKSCAN1, ZNF217

Down-regulated or lower (245):
PUF60, TNNT3, SALL2, ACTA1, LAT2, ATG7, MB, PPP1CA, RPP40, ITM2A, MCTP1, CLEC7A, TNNC2, AKR1B1, TMEM14B, LGALS2, TAGLN2, STEAP1, CAPN6, PACSIN3, GSAP, MNAT1, DUSP2, POLR2G, CHL1,
MYOZ2, ABHD6, JPT1, CLIC1, CA11, SLC25A14, COLEC12, APOC2, LTF, SLC1A1, PITPNC1, ME1, ABHD17A, ADAMDEC1, PDLIM3, SRC, TYRP1, CREB3L1, PNMA2, MSMB, MYH8, OPHN1, NR1H3, UBL5, AQP4,
SH3BGR, FMO5, NVL, RPS4Y1, RGS10, TESC, JAKMIP2, MOXD1, MGAT2, NME5, DGKZ, CSTA, GGA1, TIPRL, APOC1, CD8A, CSRP3, NQO1, PSMA6, FTH1, RANBP1, ADGRE1, CALML5, CKM, MYOZ1,
TCIM, ZIC1, POLE2, SPAG16, ACTN2, TENM1, PPP1R3C, UQCR11, CAPG, SLC25A17, SELENOT, DDOST, CRLF1, LY86, NRIP3, HPGD, SRSF7, MRPL40, MYL1, SPINK5, PIN1, TNFAIP2, SLC4A4, FAM234B, MYOT,
KCNS3, CCL20, TMEM255A, AP1S2, GYPC, MAGEH1, HOPX, SLC15A2, IL32, TNNC1, TMEM45A, SPA17, DHDDS, CD52, COL3A1, IKBKE, TMEM158, SFTPC, MCUB, PLD3, GRWD1, MME, SCNN1B, NKX2-1, IFT27,
MYL6B, CYB5A, PRDX4, KRT13, LAIR2, TSPAN5, TNNI2, ACVR2A, COL1A2, ALOX15B, TARP, MEA1, FCGBP, AKR7A2, MAPK10, PDE4D, FLNC, MAGED1, SPINK2, MYBPC1, NUDT11, TUBB2A, FABP7, CD300A, SCGB1A1,
KRT1, CD8B, ATP1A2, CNR1, LPCAT1, SEL1L3, OAZ1, CTSH, AMIGO2, KDM5D, SFTPD, EFHC2, KRT2, CD3E, RBX1, MLF1, CD59, GZMH, BAD, TNNI1, PRODH, ARF6, SFTPA2, HMGB3, ACTC1,
P4HA1, TMEM231, ANXA6, MYL5, PLPP2, KLHL41, CHI3L2, EMX2, TNNT1, RAMP1, BATF3, BCHE, SMPX, PDGFC, KMO, TSPOAP1, BEX1, PRR7, COMT, AQP3, ADORA2B, TMEM47, NRN1, HOMER3, KRT10,
TTN, NDP, IER3IP1, ACSL5, PSRC1, HNMT, CD48, DES, SELENOW, PSMC3, CHRNA1, RCN1, SLN, MYBPC2, TBC1D8, ELP5, CD83, PTN, CALB1, PADI2, MREG, COCH, MYH3, CD84, POLR2L,
EIF1AY, MAOA, IER5, BET1, CX3CR1, PTX3, PGC, RRAS2, ALDH3A2, FLG, TRMT2B, BPIFA1, MLPH, PAMR1, KCNJ2, PECR, CTNNB1, RER1, LPAR1, NDUFS7
